Organism: Homo sapiens
Source: Harmonizome dataset Tahoe Therapeutics Tahoe 100M Perturbation Atlas
Set type: drug perturbation
Association: gene-drug perturbation associations by differential expression of gene following drug perturbation
Measurement: gene expression by RNA-seq

Increased expression (100):
- MYH9 (myosin heavy chain 9)
- PTMA (prothymosin alpha)
- TMSB10 (thymosin beta 10)
- LAMB3 (laminin subunit beta 3)
- PLAU (plasminogen activator, urokinase)
- VEGFA (vascular endothelial growth factor A)
- ANKRD11 (ankyrin repeat domain 11)
- RBPJ (recombination signal binding protein for immunoglobulin kappa J region)
- WSB1 (WD repeat and SOCS box containing 1)
- NDRG1 (N-myc downstream regulated 1)
- ANXA2 (annexin A2)
- FLNB (filamin B)
- HSP90B1 (heat shock protein 90 beta family member 1)
- GRB10 (growth factor receptor bound protein 10)
- CCNY (cyclin Y)
- FAM13A (family with sequence similarity 13 member A)
- IGFBP3 (insulin like growth factor binding protein 3)
- PLEC (plectin)
- SLC2A1 (solute carrier family 2 member 1)
- TSC22D2 (TSC22 domain family member 2)
- LOC112694756 (uncharaterized LOC112694756)
- SPTBN1 (spectrin beta, non-erythrocytic 1)
- TNIP1 (TNFAIP3 interacting protein 1)
- TMSB4X (thymosin beta 4 X-linked)
- DDIT4 (DNA damage inducible transcript 4)
- MAP4K4 (mitogen-activated protein kinase kinase kinase kinase 4)
- KRT8 (keratin 8)
- G0S2 (G0/G1 switch 2)
- EEF2 (eukaryotic translation elongation factor 2)
- SEMA4B (semaphorin 4B)
- HNRNPA1 (heterogeneous nuclear ribonucleoprotein A1)
- HUWE1 (HECT, UBA and WWE domain containing E3 ubiquitin protein ligase 1)
- NAMPT (nicotinamide phosphoribosyltransferase)
- APP (amyloid beta precursor protein)
- HPCAL1 (hippocalcin like 1)
- HIF1A (hypoxia inducible factor 1 subunit alpha)
- RPL23 (ribosomal protein L23)
- PGK1 (phosphoglycerate kinase 1)
- ACTG1 (actin gamma 1)
- ELL2 (elongation factor for RNA polymerase II 2)
- PABPC1 (poly(A) binding protein cytoplasmic 1)
- DHX15 (DEAH-box helicase 15)
- MT1X (metallothionein 1X)
- CALR (calreticulin)
- BHLHE40 (basic helix-loop-helix family member e40)
- YBX1 (Y-box binding protein 1)
- FLNA (filamin A)
- PTTG1IP (PTTG1 interacting protein)
- H1-0 (H1.0 linker histone)
- KRT18 (keratin 18)
- FOSL1 (FOS like 1, AP-1 transcription factor subunit)
- P4HB (prolyl 4-hydroxylase subunit beta)
- USP3 (ubiquitin specific peptidase 3)
- FTH1 (ferritin heavy chain 1)
- RBM39 (RNA binding motif protein 39)
- PPP1R15A (protein phosphatase 1 regulatory subunit 15A)
- F3 (coagulation factor III, tissue factor)
- DYRK1A (dual specificity tyrosine phosphorylation regulated kinase 1A)
- MT2A (metallothionein 2A)
- RACK1 (receptor for activated C kinase 1)
- TFG (trafficking from ER to golgi regulator)
- NUP58 (nucleoporin 58)
- GPRC5A (G protein-coupled receptor class C group 5 member A)
- ITGB1 (integrin subunit beta 1)
- UBA6 (ubiquitin like modifier activating enzyme 6)
- FAM162A (family with sequence similarity 162 member A)
- TRIO (trio Rho guanine nucleotide exchange factor)
- ACTN1 (actinin alpha 1)
- SF3B1 (splicing factor 3b subunit 1)
- HELZ (helicase with zinc finger)
- MKI67 (marker of proliferation Ki-67)
- ENO1 (enolase 1)
- PDIA6 (protein disulfide isomerase family A member 6)
- PKM (pyruvate kinase M1/2)
- TGM2 (transglutaminase 2)
- HOOK2 (hook microtubule tethering protein 2)
- LMNA (lamin A/C)
- HILPDA (hypoxia inducible lipid droplet associated)
- OGA (O-GlcNAcase)
- RPS3 (ribosomal protein S3)
- KIRREL1 (kirre like nephrin family adhesion molecule 1)
- HNRNPU (heterogeneous nuclear ribonucleoprotein U)
- ACTN4 (actinin alpha 4)
- AHNAK2 (AHNAK nucleoprotein 2)
- EZR (ezrin)
- MED15 (mediator complex subunit 15)
- AKAP12 (A-kinase anchoring protein 12)
- COPA (coat protein complex I subunit alpha)
- B2M (beta-2-microglobulin)
- PFKFB3 (6-phosphofructo-2-kinase/fructose-2,6-biphosphatase 3)
- FTL (ferritin light chain)
- RAB1A (RAB1A, member RAS oncogene family)
- HNRNPD (heterogeneous nuclear ribonucleoprotein D)
- ZNF292 (zinc finger protein 292)
- PDPK1 (3-phosphoinositide dependent protein kinase 1)
- HSP90AB1 (heat shock protein 90 alpha family class B member 1)
- PPDPF (pancreatic progenitor cell differentiation and proliferation factor)
- WAC (WW domain containing adaptor with coiled-coil)
- GARS1 (glycyl-tRNA synthetase 1)
- APLP2 (amyloid beta precursor like protein 2)

Decreased expression (100):
- ITGA2 (integrin subunit alpha 2)
- EFNA5 (ephrin A5)
- ALCAM (activated leukocyte cell adhesion molecule)
- SYNE2 (spectrin repeat containing nuclear envelope protein 2)
- DCBLD2 (discoidin, CUB and LCCL domain containing 2)
- ZSWIM6 (zinc finger SWIM-type containing 6)
- APOL1 (apolipoprotein L1)
- MMP7 (matrix metallopeptidase 7)
- CD55 (CD55 molecule (Cromer blood group))
- RPS2 (ribosomal protein S2)
- ARHGAP5 (Rho GTPase activating protein 5)
- PARP14 (poly(ADP-ribose) polymerase family member 14)
- FAM3C (FAM3 metabolism regulating signaling molecule C)
- STAT1 (signal transducer and activator of transcription 1)
- GOLGB1 (golgin B1)
- ZBTB20 (zinc finger and BTB domain containing 20)
- CDCP1 (CUB domain containing protein 1)
- MYO1E (myosin IE)
- DSG2 (desmoglein 2)
- IFIT3 (interferon induced protein with tetratricopeptide repeats 3)
- NRG3 (neuregulin 3)
- INPP4B (inositol polyphosphate-4-phosphatase type II B)
- MAML2 (mastermind like transcriptional coactivator 2)
- ERO1A (endoplasmic reticulum oxidoreductase 1 alpha)
- SLC5A3 (solute carrier family 5 member 3)
- MACC1 (MET transcriptional regulator MACC1)
- PITPNC1 (phosphatidylinositol transfer protein cytoplasmic 1)
- SAMD4A (sterile alpha motif domain containing 4A)
- OSMR (oncostatin M receptor)
- DSCAM (DS cell adhesion molecule)
- GCC2 (GRIP and coiled-coil domain containing 2)
- NABP1 (nucleic acid binding protein 1)
- PHF3 (PHD finger protein 3)
- BICC1 (BicC family RNA binding protein 1)
- BPTF (bromodomain PHD finger transcription factor)
- DOCK5 (dedicator of cytokinesis 5)
- JMJD1C (jumonji domain containing 1C)
- TMC5 (transmembrane channel like 5)
- TFPI (tissue factor pathway inhibitor)
- IFI16 (interferon gamma inducible protein 16)
- DPYD (dihydropyrimidine dehydrogenase)
- SP100 (SP100 nuclear body protein)
- IFI27 (interferon alpha inducible protein 27)
- NUMB (NUMB endocytic adaptor protein)
- ARIH1 (ariadne RBR E3 ubiquitin protein ligase 1)
- RAPGEF2 (Rap guanine nucleotide exchange factor 2)
- ASH1L (ASH1 like histone lysine methyltransferase)
- NRIP1 (nuclear receptor interacting protein 1)
- TMEM165 (transmembrane protein 165)
- SEMA3C (semaphorin 3C)
- DST (dystonin)
- EIF2AK2 (eukaryotic translation initiation factor 2 alpha kinase 2)
- ASPH (aspartate beta-hydroxylase)
- CP (ceruloplasmin)
- MINDY2 (MINDY lysine 48 deubiquitinase 2)
- TPT1 (tumor protein, translationally-controlled 1)
- RAB10 (RAB10, member RAS oncogene family)
- CD2AP (CD2 associated protein)
- NPM1 (nucleophosmin 1)
- SYNRG (synergin gamma)
- SAMD9 (sterile alpha motif domain containing 9)
- PDE4D (phosphodiesterase 4D)
- LMO7 (LIM domain 7)
- NRP1 (neuropilin 1)
- ATP1B1 (ATPase Na+/K+ transporting subunit beta 1)
- ARB2A (ARB2 cotranscriptional regulator A)
- EXT1 (exostosin glycosyltransferase 1)
- PMP22 (peripheral myelin protein 22)
- TJP1 (tight junction protein 1)
- MBD5 (methyl-CpG binding domain protein 5)
- BRIP1 (BRCA1 interacting DNA helicase 1)
- USP34 (ubiquitin specific peptidase 34)
- DDX60L (DExD/H-box 60 like)
- MX2 (MX dynamin like GTPase 2)
- MYO9A (myosin IXA)
- SMYD3 (SET and MYND domain containing 3)
- AHNAK (AHNAK nucleoprotein)
- VMP1 (vacuole membrane protein 1)
- TFPI2 (tissue factor pathway inhibitor 2)
- FBXW7 (F-box and WD repeat domain containing 7)
- RAD51B (RAD51 paralog B)
- RIGI (RNA sensor RIG-I)
- ZC3H12C (zinc finger CCCH-type containing 12C)
- HERC4 (HECT and RLD domain containing E3 ubiquitin protein ligase 4)
- BOD1L1 (biorientation of chromosomes in cell division 1 like 1)
- XRN1 (5'-3' exoribonuclease 1)
- PTPN14 (protein tyrosine phosphatase non-receptor type 14)
- USP53 (ubiquitin specific peptidase 53)
- MX1 (MX dynamin like GTPase 1)
- MAP4K3 (mitogen-activated protein kinase kinase kinase kinase 3)
- BMPR2 (bone morphogenetic protein receptor type 2)
- WWTR1 (WW domain containing transcription regulator 1)
- FAF1 (Fas associated factor 1)
- FBXL20 (F-box and leucine rich repeat protein 20)
- ATXN1 (ataxin 1)
- MNAT1 (MNAT1 component of CDK activating kinase)
- CLTC (clathrin heavy chain)
- FAAH2 (fatty acid amide hydrolase 2)
- ST8SIA6 (ST8 alpha-N-acetyl-neuraminide alpha-2,8-sialyltransferase 6)
- ERBIN (erbb2 interacting protein)

Gene list: Ferulic acid_CFPAC-1
Ferulic acid perturbation in CFPAC-1 cell line (Tahoe Therapeutics)
